BUB1B knockdown 96h HT29
Homo sapiens, Enrichr library L1000 Kinase and GPCR Perturbations

Set type: genes differentially expressed after knockdown, knockout, mutation or overexpression of the named gene
Resource: https://clue.io/

Up-regulated or higher (300):
ABCC9, ABCF1, ABCG5, ABHD4, ABL2, ADAMTS9, ADO, AFF3, AKAP13, AKAP8L, AKIRIN2-AS1, ALPI, AMELX, ANKRD36BP2, APOBEC3F, ARR3, ASAP1-IT1, ASMT, ATF4, ATP6V0B, ATP8B3, B3GALT1, B9D2, BCL2L10, BLZF1,
BSDC1, BTG1, BTN1A1, BUD31, CALU, CARS1, CBARP, CBLB, CBX8, CCDC144A, CCDC82, CCPG1, CDH9, CDK5R1, CDKN1A, CDY1, CEP162, CFAP74, CHMP1B, CHRNB1, CLTC, CNOT4, CNTNAP3B, COL11A2, CRY2,
CRYBA1, CRYBA2, CSN1S1, CT62, CTAGE11P, CXCR5, DCAKD, DHRS7, DMC1, DMP1, DNAJB9, DNAL4, DRD3, DRD4, DUSP6, DUX4L8, DVL2, EIF5A2, ELOA2, ENPP1, EPS15L1, ERC2-IT1, ERGIC3, ERP44, ESR2,
EVC, FAM182B, FAM32A, FBXO4, FGF8, FOXD2, FOXD3, FOXL1, FSCN2, FZD8, GABARAP, GABRB3, GALE, GALNS, GARNL3, GDNF, GIGYF2, GJA5, GLRA1, GLRA3, GLRX, GNPDA1, GNRH1, GP5, GPR25,
GPR32, GRIK4, GRIN2D, GRN, GTPBP10, GYPE, H2AC15, H2BC11, H2BC14, H2BC15, H2BC3, H4C13, HCN4, HERPUD1, HEXA-AS1, HHIPL2, HKDC1, HMGCS1, HMOX1, HOXD12, HRC, HSD17B14, HSPA1A, IBSP, ID2B,
IDI2-AS1, IDS, IDUA, IFNA2, IGF1R, IGF2R, IGHV5-78, IL17A, INSIG1, IQCK, ITGB1, JAK3, JPH2, JUND, KCNA2, KCNH1, KCNV2, KIAA0753, KLF8, KLK15, KRT36, LAMA3, LOC100130741, LOC100131298, LOC1720,
LRRC23, LRRC3, LRRC37BP1, LZTS1, MAP2K4, MAST2, MCF2L2, MED8, MGAT4C, MGAT5, MIA2, MIP, MIS12, MLL4, MORC1, MROH9, MRPS18C, MTHFD2, MUL1, MYEF2, MYF6, MYH6, MYO7B, NDUFB7, NEU2,
NEUROD6, NFKBIL1, NPHP1, NR4A3, NTN3, NUCB2, NUDT9, OCEL1, OLAH, OPRD1, OPRM1, OR7C1, OTUD7B, PAX3, PBRM1, PBXIP1, PCDH1, PCNX2, PDE4D, PDGFA, PDX1, PECR, PHAF1, PHF20L1, PIN4,
PIWIL1, PMAIP1, PNPLA2, POLD4, POLR2A, POU3F1, PPP1R2C, PPP4R4, PRDM2, PRKN, PSAP, PSORS1C1, PTGS2, PTPN21, RAB7A, RAB9BP1, RAP1GAP, RARA, RARS2, RASAL2, RBBP9, RBM48, RBMXL2, RELB, RGS12,
RNF25, ROS1, RPL3L, RPN1, RXFP3, SEC14L4, SEC24D, SEMA4F, SGCB, SGCD, SLC13A2, SLC18A3, SLC25A42, SLIT1, SLIT3, SMIM2, SMOX, SNTG2, SOX30, SP100, SPATA1, SPP1, SQSTM1, SSTR5, ST8SIA2,
STAM2, SUV39H2, SYCE1L, SYF2, SYT5, TAAR3P, TAF13, TAS2R9, TBX10, TCP10L3, TCTN1, TEX41, TFIP11, THAP9, TIAM1, TINF2, TLX2, TM9SF2, TMEM41B, TNKS, TNN, TP53AIP1, TRPC5, TSC22D3, TTLL5,
TXNL4B, USP49, UTY, VRK3, VSX1, WAPL, WIPF2, WNT1, YIPF1, YIPF6, ZBP1, ZBTB44, ZC2HC1C, ZNF10, ZNF134, ZNF236, ZNF24, ZNF41, ZNF419, ZNF549, ZNF614, ZNF764, ZNF771, ZPR1P1, ZSCAN12

Down-regulated or lower (300):
CCDC134, FANCA, ZC3H7B, POLE, TFDP1, CTDSPL, RPSA, PTPRJ, SOCS7, POLR1G, THRA, ATAD3A, S100A4, THOC7, ALLC, NOS1, CHRNA6, RECQL5, MTAP, RPL41, NPRL3, NUP37, SLC66A3, KMT2D, PTPRK,
NUFIP1, GART, VDAC3, KCNAB3, OIP5, TEX13B, NHERF4, TIMELESS, RPS14, GAPDH, IARS2, PYCR3, RPS24, DGCR2, CCNA2, AGFG2, OPRK1, USP22, GFER, TSR3, GJA9, CDKN2A, EMX1, OR1F2P, IFRD2,
KCNC4, WDR55, RPL23A, RPL7A, CHAF1A, LOC100505870, DLGAP1, PSMD2, JPT2, RPS27, ATXN7L1, LENEP, TEDC2, RPL6, PSG9, GEMIN4, WDR77, NUP88, LSR, POLQ, POP4, RHO, TUBA1B, ACSM1, KANK1,
CD8B, DSCC1, SUZ12, CCT8, OCLM, ADAM22, STMN1, PPM1G, QTGAL, AMHR2, MCM3AP-AS1, ATP8B2, SMC4, SLC25A10, PACS1, AAK1, TCOF1, KRT33B, CDC25C, ASIC1, NCKIPSD, RPS3, TYRO3, TAS2R14, RPL5,
COPB2, TEX13A, TRPV5, SLC34A1, HSD17B11, DNMT1, BIRC5, DRICH1, RRP1B, EEF1A1, RPL27, CENPA, TAS2R4, RRP1, GSTCD, WDR18, SEMA6B, RREB1, QTRT2, LRRN2, ABCF2, HAP1, DCAF4, RAD51D, MAP6D1,
ZNF609, NOP16, METAP1, KRTAP2-4, ZNF507, ATG3, RPS18, PDCD2, OR2H1, FN3KRP, STRN3, HUWE1, WDR74, MAGEC2, KIF2C, RPA1, KCNA10, NCLN, RPAP1, HARS1, OR6A2, FBXO41, MRPL19, CAD, BUB1,
RPS6, NR6A1, CCKAR, UMPS, RPL32, LBR, KRT83, CDC20, GTF2A2, DKFZP434C153, DHODH, DUS2, SRSF10, DRD2, IGHG1, PLEKHG6, DAZAP1, CSRP1, WNT16, IVD, SLC8A1, PWP2, ZNF460, PRIM1, NDST1,
RPS13, UCHL5, RPS4X, RAD51, RPL30, SH2D3C, CENPM, SDK2, RPL9, MRPL12, TOP3A, ANP32A, DENND4B, PRKACG, RECQL4, EXOSC2, AGRP, LOC100131510, APBA1, FNDC8, NPHS2, EZH2, EHMT2, TRAIP, ATG10,
LATS1, CFL1, ANAPC1, CRYGB, PRR34, EXOSC7, PRAMEF11, HECW1, PDHA2, GPR37L1, KCNE2, ERCC2, KRTAP5-9, FMO6P, TNFRSF21, RUVBL1, TRPC2, EEF1G, CYLC2, BMP4, RTEL1, RPS12, ENTREP3, LOXL3, PPIA,
MMP27, ZNF280B, SLC25A30, TUBA1C, WDR4, HGH1, AURKA, MTOR, SIRT5, FRMD1, SLC35F2, ZNF74, ELP6, THUMPD2, ATAD5, TK1, GRIA4, RPS29, WSCD2, RPS10, OR3A3, ELOVL6, RPL3, COQ3, RPL24,
MIS18A, MAD2L1, CACNG4, SLC5A6, PTCD1, SCAP, SHMT1, BOP1, MYO19, SPAG5, DHFR, CCNB2, RPS17, TBC1D30, NR2C1, HTR3B, GRIN2B, PHLDB1, PARD6B, RNF31, GUCA1B, TRIP13, RPS23, NTHL1, URB1,
EBNA1BP2, KIR2DS5, RPS3A, MBD2, TRAP1, MS4A5, GEMIN6, HRH3, ZNF205-AS1, GCGR, GEMIN2, NLE1, CACYBP, RPL34, MRM1, INO80D, GSK3A, HROB, TCERG1, PKNOX1, PRMT2, ZHX3, FEN1, OR5I1, DNM1L
